CPC002 HA1E 24H-skatole-10.0
Homo sapiens, Enrichr library LINCS L1000 Chem Pert

Set type: genes differentially expressed after treatment with a drug or compound
Resource: https://clue.io/

Up-regulated or higher (78):
- IMPG1 (interphotoreceptor matrix proteoglycan 1)
- EPB41L2 (erythrocyte membrane protein band 4.1 like 2)
- AMDHD2 (amidohydrolase domain containing 2)
- LSM14A (LSM14A mRNA processing body assembly factor)
- NR3C1 (nuclear receptor subfamily 3 group C member 1)
- NTRK2 (neurotrophic receptor tyrosine kinase 2)
- ACTL7A (actin like 7A)
- CD24 (CD24 molecule)
- DPT (dermatopontin)
- REEP4 (receptor accessory protein 4)
- ETF1 (eukaryotic translation termination factor 1)
- IGHMBP2 (immunoglobulin mu DNA binding protein 2)
- CCND2 (cyclin D2)
- HOXA11 (homeobox A11)
- ZSCAN5A (zinc finger and SCAN domain containing 5A)
- ITM2B (integral membrane protein 2B)
- FOXM1 (forkhead box M1)
- MARS1 (methionyl-tRNA synthetase 1)
- ZWINT (ZW10 interacting kinetochore protein)
- IFT122 (intraflagellar transport 122)
- ARHGAP28 (Rho GTPase activating protein 28)
- ZXDB (zinc finger X-linked duplicated B)
- KDM4A (lysine demethylase 4A)
- TJAP1 (tight junction associated protein 1)
- RPA1 (replication protein A1)
- TANK (TRAF family member associated NFKB activator)
- MAPRE3 (microtubule associated protein RP/EB family member 3)
- KCNF1 (potassium voltage-gated channel modifier subfamily F member 1)
- CILP (cartilage intermediate layer protein)
- CCHCR1 (coiled-coil alpha-helical rod protein 1)
- SNX11 (sorting nexin 11)
- SPICE1 (spindle and centriole associated protein 1)
- NR4A3 (nuclear receptor subfamily 4 group A member 3)
- EIF4G3 (eukaryotic translation initiation factor 4 gamma 3)
- KCND3 (potassium voltage-gated channel subfamily D member 3)
- NRG1 (neuregulin 1)
- TBC1D1 (TBC1 domain family member 1)
- FASTKD5 (FASTK mitochondrial RNA regulator 5)
- GGTLC1 (gamma-glutamyltransferase light chain 1)
- PCSK2 (proprotein convertase subtilisin/kexin type 2)
- MYO1F (myosin IF)
- ZXDC (ZXD family zinc finger C)
- POU4F2 (POU class 4 homeobox 2)
- ITSN1 (intersectin 1)
- BTD (biotinidase)
- USP15 (ubiquitin specific peptidase 15)
- PDE3B (phosphodiesterase 3B)
- NPRL3 (NPR3 like, GATOR1 complex subunit)
- APOOL (apolipoprotein O like)
- NPEPL1 (aminopeptidase like 1)
- LOC440434
- RPAIN (RPA interacting protein)
- PATJ (PATJ crumbs cell polarity complex component)
- HMOX1 (heme oxygenase 1)
- P2RY13 (purinergic receptor P2Y13)
- CMAS (cytidine monophosphate N-acetylneuraminic acid synthetase)
- DPY19L1 (dpy-19 like C-mannosyltransferase 1)
- MPZL1 (myelin protein zero like 1)
- IGFALS (insulin like growth factor binding protein acid labile subunit)
- PTMA (prothymosin alpha)
- ASGR2 (asialoglycoprotein receptor 2)
- ABCB6 (ATP binding cassette subfamily B member 6 (LAN blood group))
- TBC1D16 (TBC1 domain family member 16)
- PHKA1 (phosphorylase kinase regulatory subunit alpha 1)
- AHNAK (AHNAK nucleoprotein)
- NEMP1 (nuclear envelope integral membrane protein 1)
- UBR7 (ubiquitin protein ligase E3 component n-recognin 7)
- IFNAR1 (interferon alpha and beta receptor subunit 1)
- ABCA4 (ATP binding cassette subfamily A member 4)
- RREB1 (ras responsive element binding protein 1)
- ANKRA2 (ankyrin repeat family A member 2)
- HACL2 (2-hydroxyacyl-CoA lyase 2)
- KATNA1 (katanin catalytic subunit A1)
- IREB2 (iron responsive element binding protein 2)
- ETS1 (ETS proto-oncogene 1, transcription factor)
- ULK2 (unc-51 like autophagy activating kinase 2)
- DYNC1LI2 (dynein cytoplasmic 1 light intermediate chain 2)
- PLEKHH3 (pleckstrin homology, MyTH4 and FERM domain containing H3)

Down-regulated or lower (33):
- ABCG1 (ATP binding cassette subfamily G member 1)
- ABHD5 (abhydrolase domain containing 5, lysophosphatidic acid acyltransferase)
- ACYP2 (acylphosphatase 2)
- ADGRB3 (adhesion G protein-coupled receptor B3)
- ALDH18A1 (aldehyde dehydrogenase 18 family member A1)
- AP1S1 (adaptor related protein complex 1 subunit sigma 1)
- AP1S2 (adaptor related protein complex 1 subunit sigma 2)
- ATP2A3 (ATPase sarcoplasmic/endoplasmic reticulum Ca2+ transporting 3)
- ATP6V1D (ATPase H+ transporting V1 subunit D)
- C2 (complement C2)
- CDK1 (cyclin dependent kinase 1)
- CHD7 (chromodomain helicase DNA binding protein 7)
- CPS1-IT1 (CPS1 intronic transcript 1)
- CRCT1 (cysteine rich C-terminal 1)
- CREBBP (CREB binding lysine acetyltransferase)
- CREBZF (CREB/ATF bZIP transcription factor)
- CSH1 (chorionic somatomammotropin hormone 1)
- DDR2 (discoidin domain receptor tyrosine kinase 2)
- DDX19A (DEAD-box helicase 19A)
- DHRS2 (dehydrogenase/reductase 2)
- DNAL4 (dynein axonemal light chain 4)
- EHMT1 (euchromatic histone lysine methyltransferase 1)
- EIF2S2 (eukaryotic translation initiation factor 2 subunit beta)
- FAM215A (family with sequence similarity 215 member A)
- GOLGB1 (golgin B1)
- GULP1 (GULP PTB domain containing engulfment adaptor 1)
- NTRK2 (neurotrophic receptor tyrosine kinase 2)
- PGRMC1 (progesterone receptor membrane component 1)
- REX1BD (required for excision 1-B domain containing)
- RITA1 (RBPJ interacting and tubulin associated 1)
- STAMBP (STAM binding protein)
- TBPL1 (TATA-box binding protein like 1)
- TNFRSF4 (TNF receptor superfamily member 4)
